Auranofin_NCI-H1573
Homo sapiens, Harmonizome dataset Tahoe Therapeutics Tahoe 100M Perturbation Atlas

Auranofin perturbation in NCI-H1573 cell line (Tahoe Therapeutics)

Set type: drug perturbation
Association: gene-drug perturbation associations by differential expression of gene following drug perturbation
Measurement: gene expression by RNA-seq

Increased expression (100):
GAPDH, FTH1, GPRC5A, FTL, B2M, HSP90AA1, MCL1, CPE, NAMPT, ERO1A, RICTOR, RPS3, ELF3, RPS6, TMEM165, NDRG1, TMSB10, AGO2, PHLDA1, HERC4, PABPC1, AKR1C1, BIRC3, RBPJ, MT2A,
TXNRD1, PPFIA1, SPAG9, RPS12, RPL35A, ARRDC3, HIVEP2, PCBP2, RUNX1, JMJD1C, FHIP1A, DSCAM, FAM13A, RAP1B, KDM2A, EIF1, KIAA1217, KTN1, CCNL1, GCLC, GPHN, P4HA1, MSN, RPLP1, NR3C1,
PRRC2C, DENND4A, PKM, LRP1B, CAPZA2, CDKN2A, ARL5B, NPC1, SLMAP, SMG1, NFKBIA, PDE8A, ADAM17, ZNF292, RPS27, HLA-A, EEF2, UBC, VOPP1, SCD, ACSL3, RNF145, EIF2AK2, ADAM9, VEGFA,
VMP1, TPT1, RPS25, CYP24A1, SQSTM1, ELL2, SEMA3C, RPLP0, EGR1, CST3, RPS23, STAT3, KCMF1, PTEN, NGLY1, GLS2, HSP90AB1, RPL31, CPEB2, RPS17, TSC22D2, SETD5, RPS29, GPAT3, VEZT

Decreased expression (100):
EGFR, LMO7, ASPH, THSD4, HSP90B1, HSPA5, SCEL, H1-0, CAV1, AHNAK, ACTG1, HDLBP, PTPRM, BZW1, MYOF, MYL12A, MAML3, INTS6, ITGB1, CANX, LDHA, KRT18, RIMS2, LAMA4, NABP1,
DSPP, PHLDB2, GOLGB1, GM2A, SHANK2, CXCL8, IGFBP5, CD55, CEACAM6, STC1, GRAMD1B, PATJ, CCND1, SRGAP1, ARCN1, AHNAK2, MORF4L2, DYNC1H1, PDLIM5, RAD21, RABGAP1L, MCU, CAPN2, EHBP1, SUMF1,
KDM3A, LGALS12, ABL2, RAB27B, ANKHD1, LRBA, S100A10, LRP12, AKAP12, AP3B1, DSG2, ARHGAP32, MBOAT2, CALM1, ERRFI1, AGAP1, PJA2, GOLGA3, BAZ2B, ZC3H11A, KRT8, SIPA1L2, UGGT2, TPTEP2-CSNK1E, DOCK9,
LPP, TAS2R14, MKI67, ATP11A, OSMR, IER3, EIF4G3, TRAPPC9, HNRNPA2B1, KRT7, TPM4, AGR2, NPAS2, SEC24D, BRIP1, CDC42BPA, UGDH, IQGAP1, SIPA1L1, EMP1, ITFG1, PRH1, STAU2, MACF1, RASAL2
